CPC008 HCC515 6H-tl hras26 brd-k01877528-10.0
Homo sapiens, Enrichr library LINCS L1000 Chem Pert

Set type: genes differentially expressed after treatment with a drug or compound
Resource: https://clue.io/

Up-regulated or higher (101):
AASS, ABCA4, ADARB1, AK2, ARL6IP1, BAG3, BSPRY, CAPRIN1, CAST, CCL25, CD44, CD80, CDH3, CENPC, CEP76, CLIP1, CMAS, COPZ2, CPD, CUL9, DEXI, DGCR11, DICER1, DTNA, DUSP5,
DVL1, DYNC1LI2, EDA2R, EPS8, FBXL12, FCER1G, FLJ42627, FOXC2, GULP1, HIPK3, HNF4G, HOMER2, HSP90B1, HSPH1, HUS1, IDUA, IFT122, IFT81, IGHM, IQGAP1, IRS4, ITGB5, ITM2B, ITSN1, KCNJ12,
KCNJ5, KERA, KIF18B, LAMB4, LAP3, MAP2K2, MEIS3P1, MELK, MLEC, NASP, NBR1, NCR3, NPBWR2, NPEPL1, NR0B1, NR0B2, NR3C1, NREP, PAX4, PDGFRA, PHGDH, PKLR, PKP3, PLCE1, PMP22,
PNLIPRP2, PPCDC, PPFIBP2, PPP1CA, PRPSAP2, PSMB5, PTK2B, PTMA, PTN, RAD50, REEP4, REEP5, RPA1, RREB1, ST8SIA3, TADA3, TANK, TBC1D1, TJAP1, TLCD3A, TRIM13, USP15, UTP14A, WNT7A, WSB2,
ZNF586

Down-regulated or lower (66):
ABCC8, ACO2, ACOT9, ADAMTS2, ADCY2, AKT3, ALDH7A1, ANKRD2, AOAH, API5, ARHGAP25, ARHGAP33, ASAP3, ATF4, ATF7IP, ATXN7L1, AURKA, BCL7A, BLNK, BLOC1S1, BTC, C6orf62, CACNB1, CALM1, CASP6,
CD27, CD55, CD6, CDC42BPA, CEBPE, CENPM, CHN2, CLN3, CNTLN, COPZ1, CPNE6, CPS1, CPS1-IT1, CXCL13, DCLK2, DENR, ERG, ESS2, FAM53B, FKBP4, FLOT1, FUT9, GARRE1, GCNT3, GGA2,
GNAS, GOLM1, GRAMD1C, GTF2E2, GYG2, HBB, HESX1, IKBKB, KYAT3, PAICS, RASA1, RETREG2, SERPINB3, SKIC2, SLITRK2, ZNF821
